Gene list: 6hr benzbromarone
Species: Rattus norvegicus
Database: Enrichr library TG GATES 2020
Set type: genes differentially expressed in rat or human cells and tissues after a compound
Resource: https://toxico.nibiohn.go.jp/english/

Genes (244):
Mdfic, Cyp51, Slc25a42, AMD2, Acot7, Acat1, Sun2, Klf11, Ppp2r2d, Klhdc7a, Slc16a6, Rarres1, Ehhadh, Tsc22d1, Acot3, Pkp2, Bcar1, Ptpa, Crat, Nfkbiz, Mcrip2, Tmem120a, Rfx7, Thrb, Ndufaf4,
Ephx2, Eci2, Gpd2, Lpcat3, Slc19a2, Cldn25, Dact2, Nr1i3, Arhgap42, Gde1, Zfp367, LOC102552343, Ackr4, Lgr4, Gck, Pex11a, Crem, Lrrn4, Mlycd, Slc25a20, Slc22a23, Dcaf6, Elovl6, Mcm4, Timm9,
Insig1, Tlcd4, Phgdh, Klf12, Akr1c3, Acly, Lto1, Tbc1d31, Osbpl11, Pcsk9, Vnn1, Hectd1, Decr2, Acbd6, Map7d1, Cblb, Thg1l, Shank2, Plin3, Lonp2, S1pr1, Cyp4a1, Stk24, Dhdds, Ppm1k,
Nr3c1, Slc22a4, Rab30, Otub2, Tor3a, Ddx21, Eci1, Sorl1, Gadl1, Bbs2, Decr1, Cpt1b, Mgll, Pank2, Slc4a4, Pmvk, Ptprf, Tbl1xr1, Gpcpd1, Hsd17b7, LOC102546992, Plin5, RT1-S3, Por, Mmd2,
Ctps1, Aldh1a1, Tysnd1, Caprin1, Fasn, Carhsp1, Lrrfip1, Lrp3, Prss32, Cyp26a1, Lin7a, Apobec1, Palmd, Chic1, LOC102546784, Acot12, Abhd15, Plin2, Gucy1b2, Fitm2, Rbpms, Cldn10, Nim1k, Slc22a5, Gtf3c3,
Tstd3, Vcl, Thoc5, Fabp7, Crot, Cidea, Pfkfb1, Zfp266, Stim2, Pklr, Hes6, Ccdc86, Wfdc21, Slc46a3, Nbn, Arsb, Idi1, H6pd, Coq10a, Nt5e, Cdt1, Alas1, Cadm1, Slc10a2, Tp53i13,
Hdc, Aig1, Rin2, Slc25a33, Pank1, Aqp8, Cyp4a3, Trib3, Adipor2, Cpt2, Gadd45a, Gadd45b, Snx21, Nfyb, Prkab1, Acot1, Hsdl2, Angptl4, Creb3l3, Chn2, Mtmr12, Enc1, Lims2, Map7, Ppcs,
Galnt1, Timeless, Fgf21, Tmem86a, Thrsp, Pdk4, MCHM2, Bcl3, Hadhb, Slc16a1, Eif2ak4, Efna1, Aco1, Fnip2, Myo5b, Acot2, Stambpl1, Fabp5, Trmt61a, Abhd16a, Cited2, Cyp17a1, Plcxd2, Sh3yl1, Cdca7,
Ilf3, Arhgap26, Hdip1, Acss2, Plpp2, Hacl1, Pald1, Rrs1, Pdxp, Trak1, Mid1ip1, Tp53inp1, Id4, Colq, Nsdhl, Nceh1, Pxmp4, Bmf, Timm10b, Ccnd1, Clmb, LOC102554026, Serpinb9, G0s2, Emc6,
Extl1, Ech1, Bfar, Dhcr7, Topbp1, Impa2, Pgrmc2, LOC501038, Vwa8, Paip1, Oaf, Msmo1, Rxrg, Xiap, Atosa, Fdft1, Ppp1r3b, Rtn4rl1, Acot4
